# CPC012 HT29 6H-t542500-10.0

Organism: Homo sapiens
Source: Enrichr library LINCS L1000 Chem Pert
Set type: genes differentially expressed after treatment with a drug or compound
Resource: https://clue.io/

Up-regulated or higher (98):
- ACAT2 (acetyl-CoA acetyltransferase 2)
- ADCK2 (aarF domain containing kinase 2)
- AGER (advanced glycosylation end-product specific receptor)
- ALPK1 (alpha kinase 1)
- ANGPT2 (angiopoietin 2)
- ANGPTL4 (angiopoietin like 4)
- ANKRA2 (ankyrin repeat family A member 2)
- APOA1 (apolipoprotein A1)
- APOE (apolipoprotein E)
- ATOSB (atos homolog B)
- ATP6V0A1 (ATPase H+ transporting V0 subunit a1)
- ATP6V0A2 (ATPase H+ transporting V0 subunit a2)
- ATP8B2 (ATPase phospholipid transporting 8B2)
- BIN3 (bridging integrator 3)
- BMP1 (bone morphogenetic protein 1)
- BNIP3 (BCL2 interacting protein 3)
- BRAP (BRCA1 associated protein)
- BTD (biotinidase)
- C11orf71 (chromosome 11 open reading frame 71)
- CASP1 (caspase 1)
- CASQ2 (calsequestrin 2)
- CBLL1 (Cbl proto-oncogene like 1)
- CCDC59 (coiled-coil domain containing 59)
- CCHCR1 (coiled-coil alpha-helical rod protein 1)
- CCKAR (cholecystokinin A receptor)
- CD24 (CD24 molecule)
- CDC14A (cell division cycle 14A)
- CDK10 (cyclin dependent kinase 10)
- CDK16 (cyclin dependent kinase 16)
- CDKN2D (cyclin dependent kinase inhibitor 2D)
- CILP (cartilage intermediate layer protein)
- CLTA (clathrin light chain A)
- COLGALT2 (collagen beta(1-O)galactosyltransferase 2)
- COX7C (cytochrome c oxidase subunit 7C)
- CPA2 (carboxypeptidase A2)
- CRBN (cereblon)
- DCAF11 (DDB1 and CUL4 associated factor 11)
- DDX31 (DEAD-box helicase 31)
- DICER1 (dicer 1, ribonuclease III)
- DLK2 (delta like non-canonical Notch ligand 2)
- ECEL1 (endothelin converting enzyme like 1)
- EDEM3 (ER degradation enhancing alpha-mannosidase like protein 3)
- EPS15 (epidermal growth factor receptor pathway substrate 15)
- FN1 (fibronectin 1)
- GHR (growth hormone receptor)
- HAB1
- HNRNPA3 (heterogeneous nuclear ribonucleoprotein A3)
- HUS1 (HUS1 checkpoint clamp component)
- HYMAI (hydatidiform mole associated and imprinted)
- IL22RA1 (interleukin 22 receptor subunit alpha 1)
- ITGB3 (integrin subunit beta 3)
- ITM2B (integral membrane protein 2B)
- JMJD7 (jumonji domain containing 7)
- KCNMA1 (potassium calcium-activated channel subfamily M alpha 1)
- KIF18B (kinesin family member 18B)
- KRT4 (keratin 4)
- LAMB4 (laminin subunit beta 4)
- LETM1 (leucine zipper and EF-hand containing transmembrane protein 1)
- LST1 (leukocyte specific transcript 1)
- MAGOHB (mago homolog B, exon junction complex subunit)
- MAU2 (MAU2 sister chromatid cohesion factor)
- MOG (myelin oligodendrocyte glycoprotein)
- NFX1 (nuclear transcription factor, X-box binding 1)
- NOX4 (NADPH oxidase 4)
- NPFFR1 (neuropeptide FF receptor 1)
- NPR2 (natriuretic peptide receptor 2)
- NPRL3 (NPR3 like, GATOR1 complex subunit)
- NR0B1 (nuclear receptor subfamily 0 group B member 1)
- NR0B2 (nuclear receptor subfamily 0 group B member 2)
- NR2F6 (nuclear receptor subfamily 2 group F member 6)
- NRSN2 (neurensin 2)
- NRTN (neurturin)
- NRXN2 (neurexin 2)
- PDE4DIP (phosphodiesterase 4D interacting protein)
- PMM2 (phosphomannomutase 2)
- PMP22 (peripheral myelin protein 22)
- PMPCA (peptidase, mitochondrial processing subunit alpha)
- PNLIPRP2 (pancreatic lipase related protein 2 (gene/pseudogene))
- POU4F2 (POU class 4 homeobox 2)
- PPFIBP2 (PPFIB scaffold protein 2)
- PPP1R7 (protein phosphatase 1 regulatory subunit 7)
- PRCP (prolylcarboxypeptidase)
- PRPF18 (pre-mRNA processing factor 18)
- PTGDR (prostaglandin D2 receptor)
- PTMA (prothymosin alpha)
- RARB (retinoic acid receptor beta)
- RREB1 (ras responsive element binding protein 1)
- SHTN1 (shootin 1)
- SOS2 (SOS Ras/Rho guanine nucleotide exchange factor 2)
- ST3GAL6 (ST3 beta-galactoside alpha-2,3-sialyltransferase 6)
- SUV39H1 (SUV39H1 histone lysine methyltransferase)
- TAX1BP1 (Tax1 binding protein 1)
- TCF12 (transcription factor 12)
- TMT1A (thiol methyltransferase 1A)
- TRIM13 (tripartite motif containing 13)
- YIPF1 (Yip1 domain family member 1)
- YWHAH-AS1 (YWHAH antisense RNA 1)
- ZNF329 (zinc finger protein 329)

Down-regulated or lower (92):
- AGAP1 (ArfGAP with GTPase domain, ankyrin repeat and PH domain 1)
- ZNF862 (zinc finger protein 862)
- CD47 (CD47 molecule)
- IQGAP1 (IQ motif containing GTPase activating protein 1)
- GSTA1 (glutathione S-transferase alpha 1)
- GDNF (glial cell derived neurotrophic factor)
- QTMAN (queuosine-tRNA mannosyltransferase)
- EML3 (EMAP like 3)
- ARHGAP32 (Rho GTPase activating protein 32)
- C2CD2 (C2 calcium dependent domain containing 2)
- CD84 (CD84 molecule)
- CRY2 (cryptochrome circadian regulator 2)
- SGCB (sarcoglycan beta)
- TSR3 (TSR3 ribosome maturation factor)
- NUP93 (nucleoporin 93)
- CTRB2 (chymotrypsinogen B2)
- ACOT7 (acyl-CoA thioesterase 7)
- FKBP8 (FKBP prolyl isomerase 8)
- EGFR (epidermal growth factor receptor)
- APOC1 (apolipoprotein C1)
- JADE2 (jade family PHD finger 2)
- GLUD2 (glutamate dehydrogenase 2)
- CHM (CHM Rab escort protein)
- CGGBP1 (CGG triplet repeat binding protein 1)
- CENPE (centromere protein E)
- DHRS2 (dehydrogenase/reductase 2)
- AP3S2 (adaptor related protein complex 3 subunit sigma 2)
- CAMK2B (calcium/calmodulin dependent protein kinase II beta)
- STAT5B (signal transducer and activator of transcription 5B)
- DEGS1 (delta 4-desaturase, sphingolipid 1)
- C12orf43 (chromosome 12 open reading frame 43)
- AOAH (acyloxyacyl hydrolase)
- DSG2 (desmoglein 2)
- ASIC2 (acid sensing ion channel subunit 2)
- COPE (coat protein complex I subunit epsilon)
- METRN (meteorin, glial cell differentiation regulator)
- HROB (homologous recombination factor with OB-fold)
- CYLD (CYLD lysine 63 deubiquitinase)
- SLC25A13 (solute carrier family 25 member 13)
- APP (amyloid beta precursor protein)
- FDFT1 (farnesyl-diphosphate farnesyltransferase 1)
- FCER1G (Fc epsilon receptor Ig)
- RBKS (ribokinase)
- CES2 (carboxylesterase 2)
- PSMD10 (proteasome 26S subunit, non-ATPase 10)
- IARS2 (isoleucyl-tRNA synthetase 2, mitochondrial)
- GID4 (GID complex subunit 4 homolog)
- AK2 (adenylate kinase 2)
- TMCO1 (transmembrane and coiled-coil domains 1)
- NPRL2 (NPR2 like, GATOR1 complex subunit)
- ASB1 (ankyrin repeat and SOCS box containing 1)
- ADORA1 (adenosine A1 receptor)
- PCM1 (pericentriolar material 1)
- RAC2 (Rac family small GTPase 2)
- FHL1 (four and a half LIM domains 1)
- ADAM28 (ADAM metallopeptidase domain 28)
- PSMC6 (proteasome 26S subunit, ATPase 6)
- RPN1 (ribophorin I)
- KLHL21 (kelch like family member 21)
- TSPAN3 (tetraspanin 3)
- CSPG5 (chondroitin sulfate proteoglycan 5)
- KHDC4 (KH domain containing 4, pre-mRNA splicing factor)
- SORBS3 (sorbin and SH3 domain containing 3)
- FAM184A (family with sequence similarity 184 member A)
- PPP1R17 (protein phosphatase 1 regulatory subunit 17)
- DAXX (death domain associated protein)
- CLN5 (CLN5 lysosomal BMP synthase)
- CPPED1 (calcineurin like phosphoesterase domain containing 1)
- KAT6A (lysine acetyltransferase 6A)
- HTATSF1 (HIV-1 Tat specific factor 1)
- MYRF (myelin regulatory factor)
- CRTC3 (CREB regulated transcription coactivator 3)
- FUBP1 (far upstream element binding protein 1)
- CAB39 (calcium binding protein 39)
- DDX10 (DEAD-box helicase 10)
- MISP (mitotic spindle positioning)
- CRIM1 (cysteine rich transmembrane BMP regulator 1)
- CACNB1 (calcium voltage-gated channel auxiliary subunit beta 1)
- DNM1 (dynamin 1)
- HDGFL3 (HDGF like 3)
- SMC1A (structural maintenance of chromosomes 1A)
- AHSP (alpha hemoglobin stabilizing protein)
- GFPT1 (glutamine--fructose-6-phosphate transaminase 1)
- NUSAP1 (nucleolar and spindle associated protein 1)
- CIAO3 (cytosolic iron-sulfur assembly component 3)
- COQ8A (coenzyme Q8A)
- IL4R (interleukin 4 receptor)
- CELF2 (CUGBP Elav-like family member 2)
- GNG11 (G protein subunit gamma 11)
- PLSCR3 (phospholipid scramblase 3)
- FGFR2 (fibroblast growth factor receptor 2)
- FRY (FRY microtubule binding protein)
